4EGI-1_SHP-77
Homo sapiens, Harmonizome dataset Tahoe Therapeutics Tahoe 100M Perturbation Atlas

4EGI-1 perturbation in SHP-77 cell line (Tahoe Therapeutics)

Set type: drug perturbation
Association: gene-drug perturbation associations by differential expression of gene following drug perturbation
Measurement: gene expression by RNA-seq

Increased expression (100):
- STC1 (stanniocalcin 1)
- MCL1 (MCL1 apoptosis regulator, BCL2 family member)
- ACTG1 (actin gamma 1)
- NRG1 (neuregulin 1)
- SNAP25 (synaptosome associated protein 25)
- NR3C1 (nuclear receptor subfamily 3 group C member 1)
- KIF26B (kinesin family member 26B)
- ADARB2 (adenosine deaminase RNA specific B2 (inactive))
- ZBTB20 (zinc finger and BTB domain containing 20)
- FNDC3A (fibronectin type III domain containing 3A)
- NBEA (neurobeachin)
- INHBA (inhibin subunit beta A)
- MCTP1 (multiple C2 and transmembrane domain containing 1)
- RORA (RAR related orphan receptor A)
- GPC6 (glypican 6)
- DOCK5 (dedicator of cytokinesis 5)
- COL22A1 (collagen type XXII alpha 1 chain)
- HSP90B1 (heat shock protein 90 beta family member 1)
- GRIK1 (glutamate ionotropic receptor kainate type subunit 1)
- SMYD3 (SET and MYND domain containing 3)
- ST18 (ST18 C2H2C-type zinc finger transcription factor)
- SNTG1 (syntrophin gamma 1)
- PTCHD4 (patched domain containing 4)
- RABGEF1 (RAB guanine nucleotide exchange factor 1)
- PELI2 (pellino E3 ubiquitin protein ligase family member 2)
- CPE (carboxypeptidase E)
- STXBP5 (syntaxin binding protein 5)
- FGF14 (fibroblast growth factor 14)
- EEF2 (eukaryotic translation elongation factor 2)
- SVIL (supervillin)
- MYCBP2 (MYC binding protein 2)
- LCOR (ligand dependent nuclear receptor corepressor)
- EGR1 (early growth response 1)
- ZSWIM6 (zinc finger SWIM-type containing 6)
- GMDS (GDP-mannose 4,6-dehydratase)
- PRG2 (proteoglycan 2, pro eosinophil major basic protein)
- PLCB1 (phospholipase C beta 1)
- TOX (thymocyte selection associated high mobility group box)
- NALF1 (NALCN channel auxiliary factor 1)
- ZFHX3 (zinc finger homeobox 3)
- TSHZ2 (teashirt zinc finger homeobox 2)
- CDK13 (cyclin dependent kinase 13)
- DGKD (diacylglycerol kinase delta)
- TOP1 (DNA topoisomerase I)
- TTC19 (tetratricopeptide repeat domain 19)
- SP100 (SP100 nuclear body protein)
- ANKRD36C (ankyrin repeat domain 36C)
- ASPH (aspartate beta-hydroxylase)
- PITPNC1 (phosphatidylinositol transfer protein cytoplasmic 1)
- CNTNAP5 (contactin associated protein family member 5)
- SEC31A (SEC31 homolog A, COPII component)
- ENO1 (enolase 1)
- SLC4A7 (solute carrier family 4 member 7)
- DENND4A (DENN domain containing 4A)
- ANKH (ANKH inorganic pyrophosphate transport regulator)
- NCKAP5 (NCK associated protein 5)
- CHGB (chromogranin B)
- HOMER1 (homer scaffold protein 1)
- ASIC2 (acid sensing ion channel subunit 2)
- PHLDA1 (pleckstrin homology like domain family A member 1)
- TNFRSF21 (TNF receptor superfamily member 21)
- SETX (senataxin)
- NANOS1 (nanos C2HC-type zinc finger 1)
- PAEP (progestagen associated endometrial protein)
- RGS7 (regulator of G protein signaling 7)
- PABPC1 (poly(A) binding protein cytoplasmic 1)
- KCNMB3 (potassium calcium-activated channel subfamily M regulatory beta subunit 3)
- LSAMP (limbic system associated membrane protein)
- ARFGEF3 (ARFGEF family member 3)
- EGFR (epidermal growth factor receptor)
- ARIH1 (ariadne RBR E3 ubiquitin protein ligase 1)
- P4HB (prolyl 4-hydroxylase subunit beta)
- CACNA2D1 (calcium voltage-gated channel auxiliary subunit alpha2delta 1)
- AGO2 (argonaute RISC catalytic component 2)
- GRB10 (growth factor receptor bound protein 10)
- ERRFI1 (ERBB receptor feedback inhibitor 1)
- ANKRD17 (ankyrin repeat domain 17)
- KCNJ6 (potassium inwardly rectifying channel subfamily J member 6)
- PARM1 (prostate androgen-regulated mucin-like protein 1)
- CNKSR3 (CNKSR family member 3)
- DCBLD2 (discoidin, CUB and LCCL domain containing 2)
- TBC1D22A (TBC1 domain family member 22A)
- RIMS2 (regulating synaptic membrane exocytosis 2)
- TUSC3 (tumor suppressor candidate 3)
- SDK1 (sidekick cell adhesion molecule 1)
- NAV2 (neuron navigator 2)
- SCG2 (secretogranin II)
- NF1 (neurofibromin 1)
- VMP1 (vacuole membrane protein 1)
- SIK2 (salt inducible kinase 2)
- HIVEP2 (HIVEP zinc finger 2)
- ZNF804A (zinc finger protein 804A)
- EXT1 (exostosin glycosyltransferase 1)
- RNF144A (ring finger protein 144A)
- RGS17 (regulator of G protein signaling 17)
- BACE2 (beta-secretase 2)
- GPATCH2L (G-patch domain containing 2 like)
- EIF3H (eukaryotic translation initiation factor 3 subunit H)
- NFAT5 (nuclear factor of activated T cells 5)
- TCF12 (transcription factor 12)

Decreased expression (100):
- TENM1 (teneurin transmembrane protein 1)
- PTMA (prothymosin alpha)
- CENPF (centromere protein F)
- TOP2A (DNA topoisomerase II alpha)
- PDE10A (phosphodiesterase 10A)
- HSP90AA1 (heat shock protein 90 alpha family class A member 1)
- PEG10 (paternally expressed 10)
- CALCA (calcitonin related polypeptide alpha)
- SINHCAF (SIN3-HDAC complex associated factor)
- MIS18BP1 (MIS18 binding protein 1)
- MKI67 (marker of proliferation Ki-67)
- XPO1 (exportin 1)
- HNRNPA2B1 (heterogeneous nuclear ribonucleoprotein A2/B1)
- CCDC88A (coiled-coil and HOOK domain protein 88A)
- G2E3 (G2/M-phase specific E3 ubiquitin protein ligase)
- ZNF292 (zinc finger protein 292)
- SLC7A2 (solute carrier family 7 member 2)
- MATR3 (matrin 3)
- UBR5 (ubiquitin protein ligase E3 component n-recognin 5)
- NAMPT (nicotinamide phosphoribosyltransferase)
- NIPSNAP2 (nipsnap homolog 2)
- NUCKS1 (nuclear casein kinase and cyclin dependent kinase substrate 1)
- RPL26 (ribosomal protein L26)
- NUF2 (NUF2 component of NDC80 kinetochore complex)
- REV3L (REV3 like, DNA directed polymerase zeta catalytic subunit)
- PDE4B (phosphodiesterase 4B)
- AFF1 (ALF transcription elongation factor 1)
- DLGAP5 (DLG associated protein 5)
- PGAP1 (post-GPI attachment to proteins inositol deacylase 1)
- CKAP5 (cytoskeleton associated protein 5)
- TPX2 (TPX2 microtubule nucleation factor)
- HMGB2 (high mobility group box 2)
- PNISR (PNN interacting serine and arginine rich protein)
- LUC7L3 (LUC7 like 3 pre-mRNA splicing factor)
- SMC4 (structural maintenance of chromosomes 4)
- SLF1 (SMC5/6 complex localization factor 1)
- AURKA (aurora kinase A)
- ROBO1 (roundabout guidance receptor 1)
- NCOR1 (nuclear receptor corepressor 1)
- RAD21 (RAD21 cohesin complex component)
- SASH1 (SAM and SH3 domain containing 1)
- ESRRG (estrogen related receptor gamma)
- ECT2 (epithelial cell transforming 2)
- GAS2L3 (growth arrest specific 2 like 3)
- CDCA2 (cell division cycle associated 2)
- PBK (PDZ binding kinase)
- PPME1 (protein phosphatase methylesterase 1)
- ILF3 (interleukin enhancer binding factor 3)
- WSB1 (WD repeat and SOCS box containing 1)
- ARL6IP1 (ARL6 interacting reticulophagy regulator 1)
- KDM3A (lysine demethylase 3A)
- NAP1L1 (nucleosome assembly protein 1 like 1)
- TTK (TTK protein kinase)
- CALM2 (calmodulin 2)
- MBNL2 (muscleblind like splicing regulator 2)
- FTL (ferritin light chain)
- NFIA (nuclear factor I A)
- ANKRD28 (ankyrin repeat domain 28)
- MAP4K5 (mitogen-activated protein kinase kinase kinase kinase 5)
- RTN4 (reticulon 4)
- CTNNA1 (catenin alpha 1)
- KANTR (KANTR integral membrane protein)
- NRXN1 (neurexin 1)
- ATP5F1B (ATP synthase F1 subunit beta)
- STMN1 (stathmin 1)
- ERO1A (endoplasmic reticulum oxidoreductase 1 alpha)
- FCHSD2 (FCH and double SH3 domains 2)
- TXNIP (thioredoxin interacting protein)
- LCORL (ligand dependent nuclear receptor corepressor like)
- LIFR (LIF receptor subunit alpha)
- RPS6 (ribosomal protein S6)
- RPL37A (ribosomal protein L37a)
- PGK1 (phosphoglycerate kinase 1)
- SGO2 (shugoshin 2)
- ANLN (anillin, actin binding protein)
- PDS5B (PDS5 cohesin associated factor B)
- PHIP (PHIP subunit of CUL4-Ring ligase complex)
- CEP152 (centrosomal protein 152)
- CA8 (carbonic anhydrase 8 (inactive))
- ATAD2 (ATPase family AAA domain containing 2)
- NUSAP1 (nucleolar and spindle associated protein 1)
- MARCHF6 (membrane associated ring-CH-type finger 6)
- ACSL3 (acyl-CoA synthetase long chain family member 3)
- BCLAF1 (BCL2 associated transcription factor 1)
- CDK8 (cyclin dependent kinase 8)
- NCAM1 (neural cell adhesion molecule 1)
- RNF19A (ring finger protein 19A, RBR E3 ubiquitin protein ligase)
- PIAS2 (protein inhibitor of activated STAT 2)
- NKTR (natural killer cell triggering receptor)
- PSIP1 (PC4 and SRSF1 interacting protein 1)
- HP1BP3 (heterochromatin protein 1 binding protein 3)
- FOXN3 (forkhead box N3)
- RSRC2 (arginine and serine rich coiled-coil 2)
- SNAPC3 (small nuclear RNA activating complex polypeptide 3)
- GAPDH (glyceraldehyde-3-phosphate dehydrogenase)
- CDH12 (cadherin 12)
- PCM1 (pericentriolar material 1)
- KIF2C (kinesin family member 2C)
- GPCPD1 (glycerophosphocholine phosphodiesterase 1)
- PPP2R2A (protein phosphatase 2 regulatory subunit Balpha)
